# CPC017 MCF7 24H-chlorpromazine-10.0

Organism: Homo sapiens
Source: Enrichr library LINCS L1000 Chem Pert
Set type: genes differentially expressed after treatment with a drug or compound
Resource: https://clue.io/

Up-regulated or higher (77):
- ACKR4 (atypical chemokine receptor 4)
- ACSF2 (acyl-CoA synthetase family member 2)
- ADAM20 (ADAM metallopeptidase domain 20)
- ADH5 (alcohol dehydrogenase 5 (class III), chi polypeptide)
- AGPAT4 (1-acylglycerol-3-phosphate O-acyltransferase 4)
- ALB (albumin)
- ALDH4A1 (aldehyde dehydrogenase 4 family member A1)
- ALMS1 (ALMS1 centrosome and basal body associated protein)
- AMACR (alpha-methylacyl-CoA racemase)
- APEH (acylaminoacyl-peptide hydrolase)
- APMAP (adipocyte plasma membrane associated protein)
- APOE (apolipoprotein E)
- ARHGAP11A (Rho GTPase activating protein 11A)
- ARHGAP28 (Rho GTPase activating protein 28)
- ARID5B (AT-rich interaction domain 5B)
- ATP2B1 (ATPase plasma membrane Ca2+ transporting 1)
- ATXN1 (ataxin 1)
- BATF (basic leucine zipper ATF-like transcription factor)
- BCR (BCR activator of RhoGEF and GTPase)
- BHLHE40 (basic helix-loop-helix family member e40)
- CA12 (carbonic anhydrase 12)
- CACNA1D (calcium voltage-gated channel subunit alpha1 D)
- CACYBP (calcyclin binding protein)
- CAV2 (caveolin 2)
- CCR9 (C-C motif chemokine receptor 9)
- CDC20 (cell division cycle 20)
- CDC40 (cell division cycle 40)
- CEP76 (centrosomal protein 76)
- CRY2 (cryptochrome circadian regulator 2)
- CYLD (CYLD lysine 63 deubiquitinase)
- DLGAP4 (DLG associated protein 4)
- DPT (dermatopontin)
- DSG2 (desmoglein 2)
- DUSP22 (dual specificity phosphatase 22)
- EDEM3 (ER degradation enhancing alpha-mannosidase like protein 3)
- EI24 (EI24 autophagy associated transmembrane protein)
- ENPP1 (ectonucleotide pyrophosphatase/phosphodiesterase 1)
- EP400 (E1A binding protein p400)
- ETV2 (ETS variant transcription factor 2)
- FAM163A (family with sequence similarity 163 member A)
- FDFT1 (farnesyl-diphosphate farnesyltransferase 1)
- FERMT2 (FERM domain containing kindlin 2)
- FOXC2 (forkhead box C2)
- FOXI1 (forkhead box I1)
- FRS2 (fibroblast growth factor receptor substrate 2)
- GMNN (geminin DNA replication inhibitor)
- GYS1 (glycogen synthase 1)
- HLA-DRA (major histocompatibility complex, class II, DR alpha)
- HLA-F-AS1 (HLA-F antisense RNA 1)
- ITGA8 (integrin subunit alpha 8)
- JPT2 (Jupiter microtubule associated homolog 2)
- KAZN (kazrin, periplakin interacting protein)
- LMO4 (LIM domain only 4)
- LSM14A (LSM14A mRNA processing body assembly factor)
- MMP1 (matrix metallopeptidase 1)
- NABP1 (nucleic acid binding protein 1)
- NAXD (NAD(P)HX dehydratase)
- NOTCH1 (notch receptor 1)
- NPR1 (natriuretic peptide receptor 1)
- NVL (nuclear VCP like)
- PNP (purine nucleoside phosphorylase)
- PROS1 (protein S)
- PTK2B (protein tyrosine kinase 2 beta)
- PTPRO (protein tyrosine phosphatase receptor type O)
- RAC2 (Rac family small GTPase 2)
- RAD50 (RAD50 double strand break repair protein)
- SH3BP5 (SH3 domain binding protein 5)
- SORBS3 (sorbin and SH3 domain containing 3)
- STK10 (serine/threonine kinase 10)
- SYK (spleen associated tyrosine kinase)
- TAF1A (TATA-box binding protein associated factor, RNA polymerase I subunit A)
- TMEM230 (transmembrane protein 230)
- TRIM2 (tripartite motif containing 2)
- UBQLN2 (ubiquilin 2)
- WSB1 (WD repeat and SOCS box containing 1)
- ZWILCH (zwilch kinetochore protein)
- ZWINT (ZW10 interacting kinetochore protein)

Down-regulated or lower (82):
- CDC14A (cell division cycle 14A)
- COL5A1 (collagen type V alpha 1 chain)
- TIMM17B (translocase of inner mitochondrial membrane 17B)
- JMJD6 (jumonji domain containing 6, arginine demethylase and lysine hydroxylase)
- CDC16 (cell division cycle 16)
- STAT5B (signal transducer and activator of transcription 5B)
- ADCY1 (adenylate cyclase 1)
- CDKL5 (cyclin dependent kinase like 5)
- DCAKD (dephospho-CoA kinase domain containing)
- DUSP3 (dual specificity phosphatase 3)
- AMD1 (adenosylmethionine decarboxylase 1)
- GP2 (glycoprotein 2)
- ANXA3 (annexin A3)
- DDOST (dolichyl-diphosphooligosaccharide--protein glycosyltransferase non-catalytic subunit)
- APAF1 (apoptotic peptidase activating factor 1)
- GPLD1 (glycosylphosphatidylinositol specific phospholipase D1)
- ALOX12B (arachidonate 12-lipoxygenase, 12R type)
- MYDGF (myeloid derived growth factor)
- DBN1 (drebrin 1)
- ALOX12 (arachidonate 12-lipoxygenase, 12S type)
- CNOT4 (CCR4-NOT transcription complex subunit 4)
- H2AC6 (H2A clustered histone 6)
- HNRNPC (heterogeneous nuclear ribonucleoprotein C)
- COX5B (cytochrome c oxidase subunit 5B)
- ATP6V1D (ATPase H+ transporting V1 subunit D)
- GPATCH3 (G-patch domain containing 3)
- ACTB (actin beta)
- PAFAH1B3 (platelet activating factor acetylhydrolase 1b catalytic subunit 3)
- GFI1B (growth factor independent 1B transcriptional repressor)
- ARL1 (ARF like GTPase 1)
- ANKLE2 (ankyrin repeat and LEM domain containing 2)
- CIC (capicua transcriptional repressor)
- H2AC8 (H2A clustered histone 8)
- SACK1E (scaffolding CK1 anchoring protein E)
- ARSB (arylsulfatase B)
- EIF4G1 (eukaryotic translation initiation factor 4 gamma 1)
- FOLH1 (folate hydrolase 1)
- MYL9 (myosin light chain 9)
- ASB1 (ankyrin repeat and SOCS box containing 1)
- DEGS1 (delta 4-desaturase, sphingolipid 1)
- IL1B (interleukin 1 beta)
- CD47 (CD47 molecule)
- ACTA1 (actin alpha 1, skeletal muscle)
- GTF2A1 (general transcription factor IIA subunit 1)
- BCL6 (BCL6 transcription repressor)
- CES3 (carboxylesterase 3)
- EIF4EBP1 (eukaryotic translation initiation factor 4E binding protein 1)
- ADGRE3 (adhesion G protein-coupled receptor E3)
- EED (embryonic ectoderm development)
- MBTPS1 (membrane bound transcription factor peptidase, site 1)
- ATP8B4 (ATPase phospholipid transporting 8B4 (putative))
- GUCA2B (guanylate cyclase activator 2B)
- GK (glycerol kinase)
- PSME2 (proteasome activator subunit 2)
- GABRG2 (gamma-aminobutyric acid type A receptor subunit gamma2)
- DNAAF1 (dynein axonemal assembly factor 1)
- ACTR5 (actin related protein 5)
- ATP5MJ (ATP synthase membrane subunit j)
- FRAT2 (FRAT regulator of Wnt signaling pathway 2)
- ARIH2 (ariadne RBR E3 ubiquitin protein ligase 2)
- LSR (lipolysis stimulated lipoprotein receptor)
- GPX7 (glutathione peroxidase 7)
- EFCAB14 (EF-hand calcium binding domain 14)
- PTPRC (protein tyrosine phosphatase receptor type C)
- PGGHG (protein-glucosylgalactosylhydroxylysine glucosidase)
- NMT1 (N-myristoyltransferase 1)
- BABAM2 (BRISC and BRCA1 A complex member 2)
- ANKRD12 (ankyrin repeat domain 12)
- DLX4 (distal-less homeobox 4)
- GNB3 (G protein subunit beta 3)
- ANKHD1 (ankyrin repeat and KH domain containing 1)
- WASF3 (WASP family member 3)
- GAS7 (growth arrest specific 7)
- ADAM5 (ADAM metallopeptidase domain 5 (pseudogene))
- H2BC5 (H2B clustered histone 5)
- DAXX (death domain associated protein)
- PIP4K2B (phosphatidylinositol-5-phosphate 4-kinase type 2 beta)
- AP3S2 (adaptor related protein complex 3 subunit sigma 2)
- COL4A6 (collagen type IV alpha 6 chain)
- GUCY1A2 (guanylate cyclase 1 soluble subunit alpha 2)
- ZC2HC1C (zinc finger C2HC-type containing 1C)
- ARHGDIB (Rho GDP dissociation inhibitor beta)
